TUBA1A
Homo sapiens, Harmonizome dataset LINCS L1000 CMAP CRISPR Knockout Consensus Signatures

tubulin, alpha 1a. Microtubules of the eukaryotic cytoskeleton perform essential and diverse functions and are composed of a heterodimer of alpha and beta tubulins. The genes encoding these microtubule constituents belong to the tubulin superfamily, which is composed of six distinct families. Genes from the alpha, beta and gamma tubulin families are found in all eukaryotes. The alpha and beta tubulins represent the major components of microtubules, while gamma tubulin plays a critical role in the nucleation of microtubule assembly. There are multiple alpha and beta tubulin genes, which are highly conserved among species. This gene encodes alpha tubulin and is highly similar to the mouse and rat Tuba1 genes. Northern blotting studies have shown that the gene expression is predominantly found in morphologically differentiated neurologic cells. This gene is one of three alpha-tubulin genes in a cluster on chromosome 12q. Mutations in this gene cause lissencephaly type 3 (LIS3) - a neurological condition characterized by microcephaly, mental retardation, and early-onset epilepsy and caused by defective neuronal migration. Alternative splicing results in multiple transcript variants encoding distinct isoforms. [provided by RefSeq, Jul 2012] (NCBI Entrez Gene Database, 7846)

Link: https://ncbi.nlm.nih.gov/gene/7846
Set type: gene perturbation
Association: gene-gene associations by differential expression of gene A following perturbation of gene B
Measurement: gene expression by L1000 assay

Increased expression (249):
CHP1, S100P, CAMK2N1, NFKBIE, ENC1, CRIP2, SAMSN1, RLIG1, TSPAN7, RGS10, KRT19, PCNA, SLPI, FGFR3, BID, RB1, LPAR6, GINS1, S100A9, DCK, CLIC3, ITM2C, CYCS, CD14, CLIC5,
RPA3, FABP1, NRGN, TBC1D31, PRKACB, CCNE2, HILPDA, POLE2, NR2F2, FASN, TMEM38B, ADH5, EIF5A, VCAM1, RCBTB2, SCNN1A, TGFB1, STEAP1, BAALC, ARPP19, GPR65, PPP1R13B, MSR1, TYROBP, PLN,
RNASE6, FBXO3, TIMM9, NTAQ1, CA2, ALDH3A1, MCM6, MYBL1, ATAD2, DEFA4, ABHD10, RADX, FCGR2B, PCK1, SCN3A, EVI2A, SDHAF3, OPN3, SLC2A5, CEP57, FBXO5, PRIM1, FCGR2A, ZCCHC10, LAMP5,
ADIRF, AOC1, RAD51AP1, MRPL13, CSTA, AIF1, GRAMD1C, DENND1B, SAR1B, PPP2R3C, OIP5, NR1D2, PSMD10, CKAP2, HAT1, PEG3, IDH2, SIDT1, HS3ST1, SIVA1, ELF3, DSCC1, KRT20, GALNT3, LZTFL1,
ID1, SEC23A, MYO5C, SLC3A1, PLA2G2A, CDCA4, CLEC7A, CLC, SLC5A6, CETN2, SUB1, CRIPT, EAF2, MSMB, PLS1, SKAP2, ENPP4, JCHAIN, LST1, PITX3, LTF, CASP10, TCF21, SPC25, CENPU,
DBF4, ZNF226, MSLN, TBX2, CEACAM6, PGCKA1, MAD2L1, NUP37, S100A8, CMC2, COPS4, INSIG1, TXNDC9, TENT5C, TCEAL2, TSPAN1, TGM2, ORC5, NXT1, GOLT1B, DNAJB9, NPRL2, H2AC6, PTGER2, GTPBP8,
RNASEH2B, PLEKHF2, COMMD8, CEP68, ITGAE, NEK2, DCXR, ELOVL6, TDP2, GIMAP6, CDKN3, RARRES1, SNRPG, GALNT12, TMPO, AGR2, GUCY2C, ADH1C, FCER1A, GLO1, HMMR, NELL2, RFC5, TNFSF13B, ZNF184,
RPIA, CCNB2, SERPINF1, MRS2, LY86, CAPZA2, DHFR, TMT1A, ANKRD49, KLRF1, ARHGAP6, KAZN, LGALS13, ACYP2, C5AR1, RGS1, HPGDS, LIPT1, PID1, ZBED8, RAB33A, HOXA10, HOPX, NVL, TSPAN13,
VBP1, BANK1, LYZ, ACP3, DHCR24, EAPP, APIP, HTR2B, PSMA2, GNG7, TSPAN6, ALG5, LACTB2, SLC35A5, MAPKAPK3, MRPS28, DCTPP1, GUCY1B1, RMI1, ACD, LBR, NDC80, CEACAM8, REXO5, RFK,
MGMT, CCL5, PKP2, MGAT4A, RSL24D1, ABCG2, ANKMY2, ZNF329, FZD5, NUDT11, TSPAN12, CLDN3, SKIC8, SERPINB9, TRAPPC13, DCN, MED7, SLC14A1, GNG10, FCER1G, HSD11B1, KLHL23, RUBCNL, TLR1

Decreased expression (250):
TM4SF1, IFI27, STC2, NAV2, KRT14, TNC, IFI6, CXCL14, DHDDS, PXDN, BST2, TFF3, IKBKE, MX1, CDKN1A, BAMBI, FABP4, HSPA1A, UBE2L6, KANK1, HLA-B, MVP, TLCD3A, HLA-F, IRS2,
MTCL1, ATP6V0E2, ATF3, TNFRSF10B, LGALS3BP, CD9, FOSB, BEX1, ADI1, GBP1, KRT17, TAP1, MX2, ENAH, POSTN, PLEKHB1, LGR5, COL11A1, CLU, AZGP1, HCP5, SPATS2L, GAB2, CYP4B1, SERPINB2,
ASPH, P4HA2, APOD, CXCL9, SYNE3, SELENOP, KRT23, SLC7A11, ISG15, ACADVL, LOXL2, MT1X, KRT6B, IDO1, HMOX1, ANKRD10, KRT18, CADM1, GADD45A, CTSA, IRF9, HSPB8, SFRP1, PEG10, MYOF,
OXA1L, ARHGEF2, RPS4Y1, PSMB8, INPP4B, HLA-C, TUBB2B, SLC7A5, SOCS1, SPINK1, BMP2, GPC3, OAS1, IL32, TRIM22, IFI44L, PRR7, MCL1, COL4A1, PMEL, CTSG, PIK3CD, S100A11, ESYT1, GBP2,
LAMP3, STC1, MID1, GNG11, FLT3, IFIT3, ADGRE1, LAMB3, VTCN1, IL1B, ACSL1, SGK1, PSMB9, IL6R, SEL1L3, ADIPOQ, CAPN3, GSAP, LIMCH1, MT2A, MOAP1, PSMB4, FAM50A, IGF1R, MAGEA3,
PLOD3, TYRP1, AKR1B1, TUBB6, SOX10, PTPRM, IGHMBP2, PMP22, TUBB2A, KLF6, FOSL1, TYR, TUFT1, ZFP36, KCNJ2, MXRA5, KRT16, PKP1, USP47, TFPI2, CD55, MCM2, COQ8A, LYST, OGT,
ZNF589, OAS2, MB, CDH1, HMG20B, PFKP, AHSA1, FNDC3B, MACF1, PLIN1, SPRR2B, IGF2R, HBEGF, PGGHG, CCL19, EGR1, REC8, NEAT1, RRAGD, CCND3, ADAM10, CTSL, TTC39A, APOLD1, PVR,
MOK, CXCL5, CALCA, UCHL1, MMP3, AZU1, PLPP2, STXBP1, MAN2A1, SLC39A6, HLA-G, TOB2, BDNF, SHFL, JAG1, LAMC1, ARG2, TP53BP2, DRAP1, DENND5A, WIPI1, CPM, SERPING1, KRT1, APOL2,
STX16, KRT5, TMEM131L, LRRC8D, COL9A2, NOLC1, SQSTM1, DNAJB2, ARHGEF7, ZMIZ1, MET, TENT5A, CITED2, DKK1, CLSTN2, PPP1R15A, SCPEP1, AIM2, CEMIP2, ADAMTS1, NR4A1, PDLIM4, ARFIP2, SPRR1B, HNRNPA1,
NES, FMO2, MYH9, SLC3A2, TSPO, CSNK1E, COL5A1, NOTCH2NLA, CYP27B1, TPP1, ALAS1, WARS1, PPFIA1, PFKFB3, CXCR4, RASIP1, RFX5, SLC75A1, ENOPH1, RCAN1, MIA, SLC2A6, CCN2, SH3BP4, SLC20A1
